CPC014 PHH 24H-r2146-10.0
Homo sapiens, Enrichr library LINCS L1000 Chem Pert

Set type: genes differentially expressed after treatment with a drug or compound
Resource: https://clue.io/

Up-regulated or higher (70):
- CDADC1 (cytidine and dCMP deaminase domain containing 1)
- CHI3L1 (chitinase 3 like 1)
- ARHGAP15 (Rho GTPase activating protein 15)
- DLK2 (delta like non-canonical Notch ligand 2)
- MELK (maternal embryonic leucine zipper kinase)
- KLHL21 (kelch like family member 21)
- FAM234B (family with sequence similarity 234 member B)
- WNT7A (Wnt family member 7A)
- BSPRY (B-box and SPRY domain containing)
- CCHCR1 (coiled-coil alpha-helical rod protein 1)
- EIF4E2 (eukaryotic translation initiation factor 4E family member 2)
- DDX3X (DEAD-box helicase 3 X-linked)
- DRAM1 (DNA damage regulated autophagy modulator 1)
- ADK (adenosine kinase)
- ODR4 (odr-4 GPCR localization factor homolog)
- C6orf62 (chromosome 6 open reading frame 62)
- HCG4B (HLA complex group 4B)
- C2 (complement C2)
- SOX11 (SRY-box transcription factor 11)
- CYP2A6 (cytochrome P450 family 2 subfamily A member 6)
- APOE (apolipoprotein E)
- ERC2-IT1 (ERC2 intronic transcript 1)
- DERA (deoxyribose-phosphate aldolase)
- CAPZA2 (capping actin protein of muscle Z-line subunit alpha 2)
- SNTB2 (syntrophin beta 2)
- HLTF (helicase like transcription factor)
- EML3 (EMAP like 3)
- MYLK (myosin light chain kinase)
- CMC2 (C-X9-C motif containing 2)
- CREB3L1 (cAMP responsive element binding protein 3 like 1)
- CYP3A43 (cytochrome P450 family 3 subfamily A member 43)
- MYDGF (myeloid derived growth factor)
- DCTD (dCMP deaminase)
- PTK2B (protein tyrosine kinase 2 beta)
- AZI2 (5-azacytidine induced 2)
- TIMP2 (TIMP metallopeptidase inhibitor 2)
- HNRNPH2 (heterogeneous nuclear ribonucleoprotein H2)
- HTR3B (5-hydroxytryptamine receptor 3B)
- CYLD (CYLD lysine 63 deubiquitinase)
- TBKBP1 (TBK1 binding protein 1)
- CEACAM1 (CEA cell adhesion molecule 1)
- PKLR (pyruvate kinase L/R)
- HSP90B1 (heat shock protein 90 beta family member 1)
- NREP (neuronal regeneration related protein)
- DPM3 (dolichyl-phosphate mannosyltransferase subunit 3, regulatory)
- CHMP6 (charged multivesicular body protein 6)
- POLG2 (DNA polymerase gamma 2, accessory subunit)
- ATG9A (autophagy related 9A)
- BCL7C (BAF chromatin remodeling complex subunit BCL7C)
- EI24 (EI24 autophagy associated transmembrane protein)
- CNOT4 (CCR4-NOT transcription complex subunit 4)
- DICER1 (dicer 1, ribonuclease III)
- CYP46A1 (cytochrome P450 family 46 subfamily A member 1)
- IGHM (immunoglobulin heavy constant mu)
- VPS26C (VPS26 endosomal protein sorting factor C)
- HNRNPD (heterogeneous nuclear ribonucleoprotein D)
- LYRM1 (LYR motif containing 1)
- COMMD4 (COMM domain containing 4)
- CCND2 (cyclin D2)
- BAP1 (BRCA1 associated deubiquitinase 1)
- P4HA2 (prolyl 4-hydroxylase subunit alpha 2)
- ZNF586 (zinc finger protein 586)
- HSPH1 (heat shock protein family H (Hsp110) member 1)
- ANO2 (anoctamin 2)
- RAD50 (RAD50 double strand break repair protein)
- CFLAR (CASP8 and FADD like apoptosis regulator)
- WSB2 (WD repeat and SOCS box containing 2)
- P4HTM (prolyl 4-hydroxylase, transmembrane)
- NQO2 (N-ribosyldihydronicotinamide:quinone dehydrogenase 2)
- PHGDH (phosphoglycerate dehydrogenase)

Down-regulated or lower (59):
- ABCE1 (ATP binding cassette subfamily E member 1)
- ALDOA (aldolase, fructose-bisphosphate A)
- ARHGAP12 (Rho GTPase activating protein 12)
- ARHGAP33 (Rho GTPase activating protein 33)
- ATP2B1 (ATPase plasma membrane Ca2+ transporting 1)
- ATP6V0E1 (ATPase H+ transporting V0 subunit e1)
- AVIL (advillin)
- BNC2 (basonuclin zinc finger protein 2)
- BTBD7 (BTB domain containing 7)
- CACNB1 (calcium voltage-gated channel auxiliary subunit beta 1)
- CALM3 (calmodulin 3)
- CARD10 (caspase recruitment domain family member 10)
- CBLL1 (Cbl proto-oncogene like 1)
- CCHCR1 (coiled-coil alpha-helical rod protein 1)
- CCL8 (C-C motif chemokine ligand 8)
- CD24 (CD24 molecule)
- CD40 (CD40 molecule)
- CD47 (CD47 molecule)
- CDK1 (cyclin dependent kinase 1)
- CHN2 (chimerin 2)
- CIZ1 (CDKN1A interacting zinc finger protein 1)
- CLCNKB (chloride voltage-gated channel Kb)
- CLEC1B (C-type lectin domain family 1 member B)
- CLTA (clathrin light chain A)
- CRB1 (crumbs cell polarity complex component 1)
- CTAG2 (cancer/testis antigen 2)
- DAAM2 (dishevelled associated activator of morphogenesis 2)
- DLEC1 (DLEC1 cilia and flagella associated protein)
- DRD1 (dopamine receptor D1)
- EFNA4 (ephrin A4)
- ELF4 (E74 like ETS transcription factor 4)
- FTSJ1 (FtsJ RNA 2'-O-methyltransferase 1)
- FXR1 (FMR1 autosomal homolog 1)
- GNG5 (G protein subunit gamma 5)
- GZMK (granzyme K)
- HAX1 (HCLS1 associated protein X-1)
- HDGFL3 (HDGF like 3)
- HESX1 (HESX homeobox 1)
- IARS2 (isoleucyl-tRNA synthetase 2, mitochondrial)
- IFT122 (intraflagellar transport 122)
- JADE2 (jade family PHD finger 2)
- KAZALD1 (Kazal type serine peptidase inhibitor domain 1)
- KAZN (kazrin, periplakin interacting protein)
- KCND3 (potassium voltage-gated channel subfamily D member 3)
- LGI1 (leucine rich glioma inactivated 1)
- LMF2 (lipase maturation factor 2)
- MISP (mitotic spindle positioning)
- MTMR7 (myotubularin related protein 7)
- NFIL3 (nuclear factor, interleukin 3 regulated)
- NRCAM (neuronal cell adhesion molecule)
- NRIP3 (nuclear receptor interacting protein 3)
- PHKB (phosphorylase kinase regulatory subunit beta)
- PRAF2 (PRA1 domain family member 2)
- RPAP1 (RNA polymerase II associated protein 1)
- SPAG1 (sperm associated antigen 1)
- STAT5B (signal transducer and activator of transcription 5B)
- STX1A (syntaxin 1A)
- TNFRSF4 (TNF receptor superfamily member 4)
- USP14 (ubiquitin specific peptidase 14)
